Organism: Homo sapiens
Source: Harmonizome dataset Carcinogenome Chemical Perturbation Carcinogenicity Signatures
Set type: small molecule perturbation
Association: gene-small molecule perturbation associations by differential expression of gene following small molecule perturbation
Measurement: gene expression by L1000 assay

Increased expression (289):
E2F2, HERC6, GPATCH8, NUDT9, PHKG2, ST3GAL5, EPHB2, PMM2, MNAT1, CXCL2, STIMATE, STAP2, IDE, P4HTM, SLC27A3, HOXA10, STK10, PEX11A, AMDHD2, CBR1, CASP2, DYRK3, MAP7, CHMP6, KCNK1,
ABHD6, GARRE1, GSTZ1, PPARG, GAPDHS, TCTN3, JADE2, MBNL3, PAGE1, EN2, STXBP2, SATB1, ZNF589, POU2F1, CNTN2, TIAM1, MTA2, POMT2, LYN, CHN1, HPR, RHBG, BAAT, MAPKAPK5, ADM2,
TRAIP, CLDN9, TATDN2, TBP, MAST2, NR1H2, DGKQ, OVOL3, CNOT9, SLC43A1, ZDHHC14, GNRH2, S100PBP, CDX4, FBXW10B, FGF18, CYP2E1, CACNA1B, INSL6, RXYLT1, UBE2O, ELL2, FOXA2, FAM120C, LHX1,
ACOT8, UGT2B4, GNG13, RSPH6A, DCAF4, SCN1B, DCAF1, XYLT2, C1QTNF3, NKX2-8, F13B, LPAR2, REV3L, AHCYL1, PRLH, GDF2, WNT3, TNMD, RAD54L2, GPR31, LOC107985101, GPT, ALX4, ANKZF1, TTPA,
IFI6, FAM76A, LIPE, SFTPB, MTOR, EBLN2, DNAH17, GRIN2C, GFI1B, SOX5, INCENP, IFI27, RPS6KA3, VPS54, PHTF1, GPER1, CFHR3, PDE1B, CCDC70, CCDC40, PFKFB1, MANBA, PRPF39, KCNAB3, PRM2,
HSFX2, SSTR1, MRLN, KIF25, ZBTB7B, HERC5, PLA2G2A, PSMB1, KISS1, ISG15, GPN2, GLB1, FGGY, UCN, AIRE, SCAF8, SLC1A6, GUCY2D, ZNF280D, SEC14L4, IKZF1, CRYL1, LEP, TSSK2, PLIN1,
CA5A, BCL2L10, HCN2, GRM4, AMELY, SLC13A2, PTCH2, CFHR2, CCNO, C8G, TNP1, CACNA1F, ARR3, POM121L2, AKAP3, PAX7, PAGE4, ARSA, CAPN10, TOP3B, TSPO2, KCNJ14, GMPPA, NHLH1, TMEM101,
MMP2, TMEM242, CT55, GABRA6, DOT1L, PAGR1, DGKG, GRB10, AMBP, SHH, FBXO24, PRKCE, HOXA6, PRH1-TAS2R14, KCNJ9, GRIN2D, GPRC5C, GOLGA6B, HOOK2, TDP1, CIDEC, SEC61A1, FBXO31, DDX42, CCDC82,
P2RX6, HCN4, CDON, DNAAF8, SEC22B, COL7A1, SETDB1, PHLPP1, PDE6A, IRGC, SERPINC1, CCNF, SMG6, TEX28, IL13, ADAM10, ZNF142, DDX60, RGSL1, CEPT1, FMOD, ATP7B, PSKH1, KCNC1, GABRA4,
MRPL30, KCNH4, HEYL, MAP3K10, TULP1, SPTB, TMEM260, FGF16, DHDDS, EMC10, IKBKE, CHIA, ZFC3H1, PPA2, CIDEA, ETV2, DYNC2I1, CABP2, TNFRSF12A, CCDC33, VWA7, CAPN11, UGT2B17, ANG, NEURL1,
DGUOK, DDX4, SLC22A3, MATN4, MPIG6B, TUBG1, APCS, LRRC3, JPH2, ACKR1, MASP2, WDR46, RAD54L, PLEKHA8, CLASP1, PRAMEF12, ANGPT4, XPO4, DBF4B, DMTF1, MMP19, ABCA5, SMR3B, IFIT1, PSORS1C1,
NMUR1, KRT33B, GRM2, RDH8, LOC122526780, PAXIP1, CNTFR, TNFRSF8, PRDM8, AMH, ZBTB32, HDAC11, TNXB, FUT5

Decreased expression (91):
- LDHD (lactate dehydrogenase D)
- NCK1 (NCK adaptor protein 1)
- MAPK13 (mitogen-activated protein kinase 13)
- NUP93 (nucleoporin 93)
- YTHDF1 (YTH N6-methyladenosine RNA binding protein F1)
- VAT1 (vesicle amine transport 1)
- PUF60 (poly(U) binding splicing factor 60)
- ZDHHC6 (zDHHC palmitoyltransferase 6)
- MRPS2 (mitochondrial ribosomal protein S2)
- DUSP6 (dual specificity phosphatase 6)
- TRIB3 (tribbles pseudokinase 3)
- NT5DC2 (5'-nucleotidase domain containing 2)
- HACD3 (3-hydroxyacyl-CoA dehydratase 3)
- DNAJA3 (DnaJ heat shock protein family (Hsp40) member A3)
- LAP3 (leucine aminopeptidase 3)
- GTPBP8 (GTP binding protein 8)
- TUBB6 (tubulin beta 6 class V)
- DSG2 (desmoglein 2)
- HAT1 (histone acetyltransferase 1)
- THAP11 (THAP domain containing 11)
- NGRN (neugrin, neurite outgrowth associated)
- CHMP4B (charged multivesicular body protein 4B)
- ST6GALNAC2 (ST6 N-acetylgalactosaminide alpha-2,6-sialyltransferase 2)
- SLC7A5 (solute carrier family 7 member 5)
- TLR4 (toll like receptor 4)
- IDH1 (isocitrate dehydrogenase (NADP(+)) 1)
- HERPUD1 (homocysteine inducible ER protein with ubiquitin like domain 1)
- CLNS1A (chloride nucleotide-sensitive channel 1A)
- IARS2 (isoleucyl-tRNA synthetase 2, mitochondrial)
- PKIG (cAMP-dependent protein kinase inhibitor gamma)
- MTA1 (metastasis associated 1)
- HMGCS1 (3-hydroxy-3-methylglutaryl-CoA synthase 1)
- CTSD (cathepsin D)
- YME1L1 (YME1 like 1 ATPase)
- CTNND1 (catenin delta 1)
- GNAS (GNAS complex locus)
- KRT5 (keratin 5)
- SLC2A4RG (SLC2A4 regulator)
- PRPF4 (pre-mRNA splicing tri-snRNP complex factor PRPF4)
- CCDC6 (coiled-coil domain containing 6)
- S100A14 (S100 calcium binding protein A14)
- LSM5 (LSM5 homolog, U6 small nuclear RNA and mRNA degradation associated)
- THEM6 (thioesterase superfamily member 6)
- KRT14 (keratin 14)
- SCRIB (scribble planar cell polarity protein)
- SCCPDH (saccharopine dehydrogenase (putative))
- ECSIT (ECSIT signaling integrator)
- SLC25A1 (solute carrier family 25 member 1)
- ADI1 (acireductone dioxygenase 1)
- ACAA1 (acetyl-CoA acyltransferase 1)
- CRIP2 (cysteine rich protein 2)
- PEG10 (paternally expressed 10)
- KRT6B (keratin 6B)
- PTS (6-pyruvoyltetrahydropterin synthase)
- HSPA12A (heat shock protein family A (Hsp70) member 12A)
- ITGB1BP1 (integrin subunit beta 1 binding protein 1)
- ST6GALNAC5 (ST6 N-acetylgalactosaminide alpha-2,6-sialyltransferase 5)
- GID8 (GID complex subunit 8 homolog)
- NANS (N-acetylneuraminate synthase)
- PLEKHJ1 (pleckstrin homology domain containing J1)
- PLAAT4 (phospholipase A and acyltransferase 4)
- ERC2 (ELKS/RAB6-interacting/CAST family member 2)
- SARAF (store-operated calcium entry associated regulatory factor)
- SNRPD3 (small nuclear ribonucleoprotein D3 polypeptide)
- KRT17 (keratin 17)
- UQCRB (ubiquinol-cytochrome c reductase binding protein)
- CAMLG (calcium modulating ligand)
- GSDMD (gasdermin D)
- HSPA4 (heat shock protein family A (Hsp70) member 4)
- MTCH1 (mitochondrial carrier 1)
- KRT6A (keratin 6A)
- OSMR (oncostatin M receptor)
- ZMIZ1 (zinc finger MIZ-type containing 1)
- PIEZO1 (piezo type mechanosensitive ion channel component 1 (Er blood group))
- EXOC3 (exocyst complex component 3)
- KRT4 (keratin 4)
- MLH1 (mutL homolog 1)
- DOK5 (docking protein 5)
- ABHD10 (abhydrolase domain containing 10, depalmitoylase)
- HDAC9 (histone deacetylase 9)
- TOMM70 (translocase of outer mitochondrial membrane 70)
- TRIB2 (tribbles pseudokinase 2)
- NEFL (neurofilament light chain)
- TSEN2 (tRNA splicing endonuclease subunit 2)
- TMEM45A (transmembrane protein 45A)
- SLC52A2 (solute carrier family 52 member 2)
- RFC2 (replication factor C subunit 2)
- CRABP2 (cellular retinoic acid binding protein 2)
- PLSCR4 (phospholipid scramblase 4)
- ZNF623 (zinc finger protein 623)
- LAPTM4A (lysosomal protein transmembrane 4 alpha)

Gene list: CRCGN014_HEPG2_24H:I02
etodolac 40.0 um perturbation at 24 h in HEPG2 (Carcinogenome)
